Experiment: POU2F1 KD HUMAN GSE50588 CREEDSID GENE 2799 UP
Species: Homo sapiens
Database: ChEA3 benchmark signatures
Content: genes that go up after a single transcription factor is knocked out, knocked down or overexpressed (GEO study)

Genes (311):
FLVCR2, GBGT1, SCARNA18, GBP4, ADAMTS4, NPHP3, TNFRSF18, MGAT5, MRPL15, PLXNC1, AIF1L, DDX60, MTLN, FCRL4, DNAAF2, DPH3, MKNK2, EPSTI1, GRK5, SSTR2, GSDMA, S100A4, LST1, RNF19A, RLF,
IFITM3, ZNF197, NCEH1, CCR1, PFKFB3, RASSF4, SIGLEC14, HS3ST1, PGF, PISD, ITPR1, PLAUR, TENT4B, TWSG1, RGS2, CD180, KCTD12, CD226, CERT1, IRAG2, ACSS2, CD27, MBNL1, TSLIG3A, ZNF101,
NEK3, ADM, SLC2A1, LTB, DNM1L, IGFBP4, ARHGAP9, ID3, NDUFB2, LYN, TIAM2, SELENOW, DALRD3, ZBTB38, EIF4E3, GPC6, RRM2B, GLDC, CCL22, IFIT3, RGCC, SNORA33, MIMS1, TRAFD1, UHMK1,
VPREB3, HAVCR2, SLC12A9, CCND1, SELL, MYLIP, NHLRC3, ASB2, CHCHD10, ASS1, LCK, IGFLR1, DRC7, PVT1, TNFRSF11A, PDCD11, PFKM, CD83, RPS6KA5, MARCKSL1, CD44, ACTR6, RASAL3, S100A9, ODAD3,
CD69, JAK1, PPM1M, CTBS, CBR3, PRKAR2A, PPID, ELMO1, BLCAP, ZNF692, TCF4, SNORD35B, F12, PTPN1, VASH2, CYLD, TP53I3, SLC16A9, DIP2B, MAP2K2, SLC19A2, ANO6, ARRDC3, STX18, SPO11,
CCM2, RHOH, PRXL2C, PIGX, JUNB, GRN, MIPEP, NEXN, UBE2H, TBC1D10A, HES5, TPMT, RAB33A, CMTM3, PARP10, TIGD6, EMC2, KCTD20, CAMP, GGACT, IRF8, FSCN1, CD86, DUSP3, MTFMT,
MISP, EHD4, SNORD6, RAB31, DLG4, GRPEL1, NAPRT, SPR, PIGA, NAPSB, KBTBD8, TGM5, TAOK1, CPEB2, HOXB6, INIP, SPATA13, OGT, LPCAT1, PLD1, LEPROT, CNST, SERPINB1, LMO3, ENPP4,
ZNF627, LAMP3, KDM3A, TIMMDC1, ABCG1, AIRE, RSAD2, SUCNR1, RAP1A, INSIG2, HTRA2, DNAL4, PHYH, CMBL, WWC3, MIR574, RYBP, SF3B3, SETX, SLC43A1, NBDY, CDK14, CSRNP1, SNORA12, CCR7,
POFUT4, BBX, ERC1, CYTIP, SOX9, NSF, ACP5, AGK, IL4I1, SS18, MEF2C, TMEM187, TNFSF4, DYRK2, TRAF3IP2, CHI3L2, CARM1, NECAB3, RRAS, STARD8, UPP1, AP1G1, GPR137B, GBP1, S100A11,
ENPP5, SNF8, TRIT1, MAL, CERKL, MIR221, SLC18B1, CMTM7, GLIPR2, EPB41L4A, ARMC1, FAM120A, SLFN5, ZBTB43, CBLN3, NIM1K, CLEC4D, ZNF654, FAM217B, HLA-DMB, PIK3IP1, AFMID, GSR, PPFIBP1, TSPO,
LINC00426, TMEM154, TYROBP, IFNAR2, IFI27, PDCL, IFITM2, SCRN1, IFIT2, KAT2B, BIRC3, SLC4A5, HILPDA, USB1, TBX21, SERPINB9, VRK3, ZG16B, IVD, PHF20, PDLIM7, XCR1, PRPF40A, S100A10, FAM81A,
FMO6P, RHOBTB3, ISG20L2, ZNF576, LDAF1, ZNF217, NCF4, ALPK2, HLA-DOB, CFI, IVNS1ABP, GATM, CCNY, TM7SF3, LYSMD1, RASGRP1, NIBAN1, RAB4B, BHLHE40, PRAC1, QPRT, DNASE2, ZBTB32, BCL11A, MDFIC,
HCST, RGMA, SNORD17, PALD1, ARL13B, PIF1, SPRY1, IL24, NKG7, ZFP90, MIS18A
